Organism: Homo sapiens
Source: KnockTF
Method: differential expression after knockdown or knockout of a transcription factor or cofactor; direction is not given

Most changed genes, in the source's order (500):
DPYS, ANKRD18A, LOC100240735, CRIP1, CACNG7, RHBDL3, IGSF22, C4BPB, DND1, EBI3, ARMH1, ZSCAN4, WNT11, KLHDC8A, ZDHHC1, APOF, SNTG2, SORCS2, RGS11, BMP7, ANKS1B, GAGE12J, GABRG2, GSDMA, C8orf74,
SGMS2, CXCR4, PRDM16, AS3MT, CYP3A43, CYP27A1, PLS3, SP140, CYP46A1, CMKLR1, DKFZp434J0226, CDH1, LIM2, PPP1R3A, HAVCR2, CFAP276, PRSS22, TTC39C, CCDC149, TG, RHEX, PPP1R1B, OVCH2, NOXO1, IGFBP2,
RBP1, SLC26A8, ARHGAP40, IYD, SLC22A1, MMP13, HTR4, ACSM4, FOLR2, LCN15, PDGFRL, BHLHE41, FER1L4, ANKRD53, VAX2, OR4F21, GAB4, TRIM60, MARVELD3, MYL3, ZC3H12D, DPYD, MRO, TTLL10, LEFTY1,
OIT3, GHR, ALDOB, C16orf89, LDB2, TRIM55, HEG1, TFAP2B, DRD2, CDH22, MMP10, SAMD14, TTC22, PTPN14, ALDH7A1, ACTA1, FUT6, SPTBN5, C12orf75, CALD1, DPYSL5, COL22A1, LOC388242, FHOD3, ABCG5,
KCNE4, CADPS, TRIM72, WNT8B, TSPAN1, TRIM54, NCF1C, CXCL10, HCK, GJB5, TNNC2, SOX8, CP, INPP4B, MATN3, ZNF385D, PCSK1, TH, TPO, GRM2, CTSE, SLC17A9, IRGC, ZNF827, IL34,
SLC26A9, PDLIM3, TIE1, CHRNA2, ENPP2, CABP1, SAMD3, CIMIP2C, SLC16A11, EIF4E1B, HSD3B2, DOK7, SLC4A9, SLC38A4, CYP4F3, UGT1A10, COL25A1, TSTD1, VWA5B2, RPL13AP20, NBEA, GHRHR, LRRC17, TMIGD2, SPEF1,
TMEM71, SCARNA16, C11orf42, NPNT, PLN, MYOF, UGT2B7, MAP1LC3A, ALKAL2, TMEM229B, GCNT3, CLLU1-AS1, SKAP1, PGM5, CAPN8, HIVEP2, DNAH5, ANO2, ATP6V1B1, F3, CRISPLD1, ANKRD30A, FAT3, PCSK2, NUP210L,
GABRB1, AKR1B15, MYO3A, HSD17B7P2, SLC6A2, HOOK1, GJA1, SP7, SNTB1, KIRREL1, FAM180A, USHBP1, SMAD1, ARHGAP44, ABCG4, ARHGEF15, KCNV2, NSG2, CCT8L2, TBC1D3B, GALNT14, TNFRSF18, KCNMB4, ST3GAL6, ADAMTS7,
HPR, APOBEC3H, BIK, PLEKHG3, IHH, FGR, HAL, ZMYND15, CRYBA2, CXXC4, SPNS3, PRDM6, HSD17B2, SPP1, IL17C, NCAN, SLC26A5, SLITRK1, RNASE10, CALY, SYCE1, PMEPA1, DTNA, KLK7, C19orf18,
LY6G6C, MUC6, ARHGEF33, SGCE, GPX1, SLC9A7, AKR1D1, TNFAIP6, DAB2IP, ERG, MYADML2, ASB2, SLC26A7, ADCY5, TMEM121B, RASGRF1, PALLD, NACA4P, ALDH3A2, COLQ, SPRR2A, SYS1-DBNDD2, ACMSD, EPHB1, KLHL35,
CRIPTO, TMEM121, OXGR1, FGF8, XKR6, CRB3, ROBO1, ABLIM1, FASLG, GDPD2, NPHP1, SLC22A14, A1CF, IL24, SPMIP5, MAB21L4, CHST13, DISP3, UPK3B, LOC283856, LYZL6, RAB9B, CHRFAM7A, MYO1H, CHRNE,
EYA4, FOXJ1, CLVS2, SH3RF2, ZC3H11D, ELAVL3, NEU4, RNASE4, LAMA4, KCNH3, PDGFB, LRRC49, PDE6G, BCL2A1, RAB19, WDR38, H2AC4, GATA6, SLC39A2, FLVCR2, TSNAXIP1, P4HTM, ARL4C, DNAI7, GALNT3,
ASPDH, VAV3, PTPRN2, ITIH3, CLEC17A, ATP2C2, SEC16B, SLC35F4, KCNJ10, MSC, SLC1A2, CA7, PURG, TGFB2, TMEM212, GCGR, FAM3D, ZSCAN10, PYY2, ALG1L1P, CSF2, NRN1, MPZL2, TWIST1, TNFRSF4,
CALB2, COL16A1, GBP3, ABCC2, SNORA71B, CLCN4, FUT2, SCTR, SLC26A3, EPHA4, PRG4, NXPH1, SOX21, GUCY2D, FST, GCM1, NTRK3, SIK1, MALL, PEX11A, TTC16, SFTPC, ACTBL2, CXCR2, OR2Z1,
OR6A2, LPA, DBIL5P2, PKD1L3, SRPX2, MOGAT3, HHLA2, FNDC7, TMEM47, RAD51AP2, PCDHGA11, NOS2, HES2, ADA2, SHBG, MAPK4, KCNG3, FFAR3, BNIP5, CACNA1E, TRIM15, LEFTY2, PSORS1C1, TFDP3, IL3,
LAMA3, LARGE1, TMEM63C, DNAJC5G, LRRC43, VSIG2, P2RX2, HCST, TNFSF12-TNFSF13, STYK1, ATP1A4, EMILIN3, RAB34, BTNL8, P4HA3, TBX10, MEST, TUBA3E, C2orf72, STX19, PHETA2, ACTL9, RUNX1T1, PLAC8, DPPA2,
C3orf49, LDHAL6A, UPB1, LDB3, ANKRD35, LOC340113, DNAI1, GLRA3, BGN, GOLGA8IP, CLDN4, TNF, PLLP, CLIP4, ZP1, NELL2, SULF2, AKNAD1, FIBCD1, MX1, ADHFE1, ZNF793, CYP26C1, NECTIN4, TMEM184A,
SLC17A3, SFTA2, HTRA1, PSG1, PCSK1N, RAPH1, FCER1A, ADAM18, CR2, TBC1D26, RAB37, TREH, MAGED4B, SULT4A1, TRIM46, ACTC1, ZNF415, TEKT2, TFPI2, ZNF516, ANTXRL, CAV1, SYNE1, SHANK1, CD209,
GLI3, SLC1A1, MFAP2, CHI3L1, VRTN, IL33, ADCYAP1, PADI3, SFRP2, BHMT, CHRNA6, BMP6, ASZ1, CLDN1, GPR62, PRSS55, RUFY4, IDO2, FOXD4L5, PSG3, OR6V1, ZNF492, LHX1, TBX21, CPE,
KLF12, EGR2, FGL2, SLC5A10, ABCG1, PDE9A, MN1, ADAP2, COL17A1, MAP2, ADCY2, UST, SLC14A2, HEY2, STEAP2, PRSS12, IGF2, CAVIN3, PXT1, MIXL1, SLIT1, PLPP4, IL11, IGFN1, FRMD3

Perturbed factor: BACH1 (DataSet_02_188)
